Gene set: CRCGN016_MCF10A.TP53.M_24H:D11
Species: Homo sapiens
Database: Harmonizome dataset Carcinogenome Chemical Perturbation Carcinogenicity Signatures
Description: rosi with tphp perturbation at 24 h in MCF10A.TP53.M (Carcinogenome)
Set type: small molecule perturbation
Association: gene-small molecule perturbation associations by differential expression of gene following small molecule perturbation
Measurement: gene expression by L1000 assay

Increased expression (8):
RELB, SATB1, TCEA2, TOMM34, AAMDC, PKN1, MCUR1, CLNS1A

Decreased expression (10):
- HSPA8 (heat shock protein family A (Hsp70) member 8)
- HMG20B (high mobility group 20B)
- THAP11 (THAP domain containing 11)
- LSM5 (LSM5 homolog, U6 small nuclear RNA and mRNA degradation associated)
- GADD45B (growth arrest and DNA damage inducible beta)
- NPIPA6 (nuclear pore complex interacting protein family, member A6)
- GDF15 (growth differentiation factor 15)
- RELN (reelin)
- SCYL3 (SCY1 like pseudokinase 3)
- SGK1 (serum/glucocorticoid regulated kinase 1)
